Organism: Homo sapiens
Source: Harmonizome dataset LINCS L1000 CMAP CRISPR Knockout Consensus Signatures
Set type: gene perturbation
Association: gene-gene associations by differential expression of gene A following perturbation of gene B
Measurement: gene expression by L1000 assay

Increased expression (249):
SSBP2 SPRED2 KYNU ETFB GPX3 SLC1A1 SLC7A7 TFF1 STC1 IFI16 MAL BIRC3 ALDOB PDZK1IP1 SLC2A1 GALC AOC1 ZFP36L2 TM4SF1 ANXA1 PRKCA CXCL12 DEFB1 PTHLH WT1
AK4 MDK IGFBP2 AKR1B10 CAMK2N1 VNN1 TFDP2 CYP1B1 ABCG2 SELENOP ETHE1 ADM SFRP1 MMD FCGBP BEX4 PLAAT4 GABRE FABP6 DEPTOR TUBB2A CALB1 CD1E IL15 SELENBP1
MAN1C1 CYP4B1 ESD TFPI2 AREG YPEL5 CSGALNACT1 CXCL5 MT1X CLTB CNN1 TNFAIP8 ZMAT3 CRYBG1 RCAN1 FOLR1 TARBP1 SLC67A1 DHRS9 ADD3 CDKN1A CLIC2 CD59 MVP CRYAB
UFC1 FGF13 ASS1 SERPINB1 TMX4 DAXX LGALS4 PSMB8 GRB7 ARHGEF3 TNFAIP3 SLC3A1 TGFBI TP53I3 TFAP2C PHLDA2 FABP1 TUBB2B SNHG32 MRPS16 HEPH RSL1D1 CD3D RHOC LY75
BLVRB MLF1 CHGB UGP2 CCL20 REG1A B3GNT2 CD1B ANPEP FAR2 GLIPR1 S100A9 KRT20 LGALS13 MAFB CETN2 GCNT3 STK17A ACOX2 S100A8 CYBRD1 RTN1 RTCA HSPA8 MXI1
RARRES1 RAB21 PFKFB3 CD86 SERPINB6 PSAP KRT81 KMO ALB TPD52L1 HCRT LCN2 GPRC5A ATP6V1D ZNF185 UCHL1 HOXB7 ITGAV DDIT3 PRR13 PHLDA1 HDDC2 AFP POLDIP2 IL2RG
H2AC6 LAMP3 TM4SF20 SPATA2L NMD3 STON1 TIMM9 GLDC GDI2 MCTS1 PFKP TSPAN8 GPR137B KLK8 IMPDH2 MGLL PDE8B ALOX5AP PTEN INAVA CCDC6 ADGRG2 GYPC ACTG2 CP
APOB LCP1 CHRDL1 MME MBNL1 ISG20 PCCB CXCL1 STOM CHIC2 UCP2 UST PLCB1 DHRS11 NT5E KCNJ16 SH3TC1 IL13RA2 GBP2 FOXG1 ROBO1 ARL4A ANKS1B NEBL APOA1
DEFA5 HOXC6 LINC00623 SERPINE2 LGALS9 FTH1 HSPB1 RALB SLC35A3 RNASET2 IGBP1 TRAF5 DNTT DUOX2 YBX3 ACVR1B ANKRD13C-DT SLC4A1 MS4A4A ZNF318 OGA FTSJ3 ADA MYB PLP1
LETMD1 SLC12A2 REG1B GALNT3 DLG5 RHOF ACKR1 IGFBP5 SF3A1 F2RL1 ZNF277 CHD1 CD96 HOXB2 CTSC FCGR2A RRAD HNMT TCN1 MFAP5 DEPP1 DHRS7 CFI SLC6A8

Decreased expression (249):
DNAJA3 HERPUD1 DHRS2 TIMP3 CHAC1 S100A2 MNAT1 ASPN LRRC17 FASN KRT5 COMP NEAT1 MBOAT7 RAPSN CCND1 TACSTD2 CCNA2 SFRP4 KRT17 CILP LRRC15 ENO3 DSP DYNLL1
KIF5B POSTN TNNI2 MFAP2 PKM H1-0 ELN PTPRD CACNA2D2 SIX1 PILRB PLD3 TPSAB1 MMP1 CXCL9 CIT NAA15 KRAS FSTL1 COL3A1 NSMF PCLAF LUM NBPF10 PAXIP1
ABHD17A PAPSS1 DDAH1 SLIT2 PDPK1 SERPINF1 HELLS MMP11 COL2A1 FUS MYBPC1 WDR7 TTN MICAL2 KLF2 WSB1 FN1 FKBP11 COL16A1 MSX1 NFAT5 CKM CCNL2 TMSB15A SFN
ABHD3 INSIG1 SLC39A6 TNNI1 ZBTB20 GGH PTPRN2 PRDX2 NEDD4L SIGLEC15 RAD23B MYL1 SLC75A1 PRR11 RTN2 PSRC1 RGS16 TNFAIP6 AURKB WASL SLC38A2 JCHAIN CADM1 NOTCH2NLA CPA3
NPEPL1 COL10A1 ABCA2 PDLIM5 CALR STK10 PPL SNX7 MBL2 SIKE1 ENPP1 KRT23 SMAD7 PGC ALPK3 GINS1 TAGLN TYMS BGN CRLF1 MTCL1 NPIPB3 MB TSPAN12 NFATC3
HMGB3 PRC1 SLC16A6 PPP1R10 H2AZ1 SFTPD FBXO2 TK1 LOXL2 TPD52 CALCA CSK NXN MCM2 IMPA2 ZNF512B FBXW12 ZNF160 LGR5 SCGN AGAP1 TNNT1 BCHE MYL11 SNAI2
KIF20A FOXM1 LOXL1 TMEM41B PDIA3 SCD DACH1 ELAPOR1 CDH11 ANKRD10 GNAS NELFB CREB1 THAP12 AMIGO2 TMEM184B SFTPA2 RHOB CLUH SRRM2 MECOM DDX11 PLXNA2 LRP8 THBS4
MMP9 BTBD3 TNNT3 DAPK1 LMNB2 ATAD3A MCM4 NR4A1 COL5A2 PKIA ZWINT PRKCZ FABP4 ARL6IP1 TNK2 PHACTR2 ANKRD27 KIF18B MAPK8IP3 DUT SKIC2 ESRP2 COL11A1 CAPN15 CPB1
GOT2 UPK1A SLCO4A1 PLXNB1 GLYR1 TFF3 HNRNPA3 FOXC1 MYBPC2 CCND2 DCK SCD5 RUFY3 KLHL41 HEY1 TBX3 FXYD6 GLO1 PKP1 CLEC7A VPS35 TSPO KIF1A DPT EXPH5
KCNJ15 CERS4 PFAS CRTAC1 PRKAR1A CGA CYP2B6 FRY ANAPC2 HNRNPA2B1 AMOTL2 GLRX2 CCN2 GNB1 DDX39A CD9 GALNT1 BPIFA1 RCAN2 NADK CENPT DLGAP4 ACTN4 GNG10

Gene list: NOS2
nitric oxide synthase 2, inducible. Nitric oxide is a reactive free radical which acts as a biologic mediator in several processes, including neurotransmission and antimicrobial and antitumoral activities. This gene encodes a nitric oxide synthase which is expressed in liver and is inducible by a combination of lipopolysaccharide and certain cytokines. Three related pseudogenes are located within the Smith-Magenis syndrome region on chromosome 17. [provided by RefSeq, Jul 2008] (NCBI Entrez Gene Database, 4843)
Link: https://ncbi.nlm.nih.gov/gene/4843
